Organism: Homo sapiens
Source: Enrichr library RummaGEO DrugPerturbations 2025
Set type: genes differentially expressed after treatment with a drug or compound
Resource: https://rummageo.com/

Up-regulated or higher (515):
RAD51D, TENT5C, ZNF625, ZNF280A, SKA1, RAB3B, PCYOX1L, RFC5, SCG3, DLX4, ESCO2, CCDC194, MARCHF3, LRRC8C, IL18, TBX21, SEPTIN14, KLRB1, UHRF1, ZNF684, SKA3, CAPN11, PROCR, BCAT1, ARHGAP26,
RGS12, AP3M2, GFPT2, TOP3A, TRIM14, PRKDC, PALLD, CXXC5, STIL, B4GALNT2, TTF2, SNRNP27, HPSE, GAD1, CABYR, CHRNA5, PPP1R3E, SLC22A4, AMOTL1, HMSD, HSD17B6, SLC39A14, ACAD8, SUPT7L, ORC6,
FGFR2, CASP7, UBE4A, GNG4, ODAD4, DEF6, GBX2, VDR, PPARGC1A, ATAD5, ATP11A, GDF7, MOV10L1, RAB11FIP4, MATN2, IL4, ATP9B, GLDC, SHISAL1, TMEM268, NIPAL1, E2F2, WDHD1, CHRFAM7A, TUB,
STAMBP, HAUS5, LPAR3, SMC1A, PRIMPOL, MLKL, FGD4, SENP8, RIBC2, PARVA, KIAA1549, TOPBP1, CSRP2, RBBP5, MMP1, PLEKHG4B, CIAO2A, GPR3, CCDC136, LAMP3, MRPS25, LYPD3, MPP4, CORIN, TNFRSF19,
RAD51C, OLFML2A, ZFP3, DNMT3B, ZWINT, RFC4, ACYP1, IDH3A, IFT54, DNA2, MYH10, HTR1D, OTULINL, PDXDC1, SLC23A1, ULBP1, HID1, FIRRM, SLC2A11, LRP8, OOSP3, MAP3K9, GABBR2, ENOSF1, OAS3,
POLH, UNK, THEMIS2, PDE4DIP, MAFA, CHMP5, RGS9BP, ITGA7, CELF5, RAB39A, USP28, MYD88, NRIP3, RFWD3, SGSM1, NEK4, EML6, DDIAS, FAM89A, TRPM8, ARFGEF3, TIPE3, MTNAP1, CFAP210, WDR53,
SH2B3, PLEKHH2, CRACR2A, ARG2, PDE6A, PRAME, C1orf54, RASSF3, EXO1, LETM2, MYZAP, AP3B2, ALDH1L2, ZCCHC24, GAPVD1, RRM1, SALL4, VLDLR, RAI14, SYT12, ROPN1B, MASTL, PTGES3L, PLEKHH1, ITGB3,
EME1, IL22RA1, TPST1, CLDN23, DEPDC4, TAS2R42, PALB2, FANCI, CHRNA3, TRIP13, MYH15, HEG1, USP49, TUBGCP4, EVA1C, JCAD, ASB11, NEMP2, KLHL23, BRI3BP, NPTX1, LGI3, SEPTIN8, ONECUT1, BRCA2,
CYFIP2, INSYN2A, PABIR3, POLE3, SLC12A1, SUSD4, ABHD3, DDX55, POLK, FAM111A, DHTKD1, PARP2, TTPAL, GPR179, CHST11, FOXRED2, TGFA, SLC41A1, CKMT1B, SLC16A10, GPRASP2, FANCB, TMEM272, TUBGCP5, ATP6V0A2,
MBD4, MELK, LGI2, CLDN6, SLC2A10, DNAJA4, WNK2, TTF1, RHBDL2, MLLT11, XRCC2, MEGF6, CDC6, SPATA31H1, MED20, PHTF1, DNAJC18, RTN4RL2, AIF1L, HLA-DQB2, CEP152, SEMA3G, BTNL9, TSGA10, COQ10A,
RBM28, C5AR1, RHNO1, ACER2, SYNJ2, ASNS, STOX1, ISL2, DCLRE1B, TMEM150C, SPOCD1, MCOLN3, E2F7, HLA-DMB, LIN52, BEST2, AKAP5, FCRLB, EXOG, PEG3, STEAP1, SLCO2A1, TIMELESS, CALML4, TMEM182,
NDRG4, DSN1, IL10RA, IFT56, TDRD7, NT5C1A, DMBX1, LRRC42, BRIP1, BAIAP2L2, TLR5, PFKFB3, FAM184A, CLPSL2, SCML2, WDR76, PLEKHA4, NUSAP1, GRAMD2B, ETV5, TMEM35B, GLYATL1, TMEM106C, SLC19A1, ZNF519,
RAB15, RASSF2, LY96, TACC1, RFX4, SIMC1, STYK1, ELOVL2, RCCD1, FGFR3, RAB9B, SPEF2, CFAP206, RET, TEX15, CCDC77, CORO2A, GFI1, PABPC1L, PARD6G, NOD2, HASPIN, TMEM97, BRPF3, CLUL1,
ULBP2, TLCD5, SHCBP1, CTSV, SKOR1, GLIS3, PNMA2, POLD3, NDUFAF6, CEP192, F11R, INKA2, KLHL27, MCM10, USP6, PSMC3IP, FAM234B, RRM2, DTL, ZNF789, S100PBP, CPLANE1, STRIP2, SMPDL3B, PPP1R14C,
FOXN4, SYNJ1, SFXN2, PAPSS2, TRAF5, ABCG2, RBBP8, PKDREJ, TMEM116, IRF8, CCDC150, EOMES, AKAP12, INHBB, MACROH2A1, VASH2, SEPTIN3, RFTN1, RBP4, RBM4B, MAPDA, MNS1, FKBP5, MAGEA10, GLI2,
QPCT, SLFN5, PROX2, CCDC15, RAD51, DYDC2, ZNF620, PPP1R16B, MYORG, GREB1L, PPIAL4E, DYRK3, SLC16A14, CDC25A, ACSL6, SYNM, PM20D1, ZNF107, CHEK2, SLC27A2, C2orf92, REEP1, JAKMIP3, NSF, WDCP,
UBR7, C5, FSTL1, SLC1A4, CA12, CBX5, ZNF331, MCM8, NEMP1, CDC25C, GPRC5B, CETP, FOXL1, KNTC1, BRCA1, MPC1, AKR7L, FXYD7, MPZL2, ZFYVE28, PRIMA1, GNB5, HPS5, PRIM2, ELOVL7,
GCH1, SCN4B, RDM1, DNAJC12, GDF11, KIF5A, SLF2, ADGRA2, ALG11, CLSPN, F3, IGFBPL1, DPEP3, EPB41L4B, NHERF2, RAD51AP1, DNAJC22, BMAL2, CDRT15, AKAP10, EML1, ICAM1, TCF19, ANO3, FAM161A,
E2F8, TBC1D30, HSPA12A, FLT1, SEL1L3, STXBP5L, EP400, SEPTIN6, AKAP1, OR2AG2, SYNE3, PLCH2, NOSTRIN, HLA-DPA1, CDK2, GINS3, TEC, SLC25A4, CDHR1, WT1, CASP2, TMEM107, SPDYE2, IGSF3, RORA,
RDH12, REXO5, GALNT12, MUSK, RAB38, CBL, FANCD2, ZNF132, RHBDL3, RHPN2, COCH, ALX4, PCLAF, FICD, PARP9, GSDME, ZNF232, ATP6V1D, WSCD1, NKX1-2, FUT4, PHC1, UBE2T, PSTPIP2, SPDYE1,
CFH, RIMBP3B, CCNE2, LAMA4, USP37, CAVIN4, TM4SF20, PTPRE, BLM, MDH1B, ARL4D, SLC22A5, NKD1, RNF144A, NBPF1

Gene set: GSE165548 2 V 4 GEMCITABINE HUMAN
Study: GSE165548
